Organism: Homo sapiens
Source: Harmonizome dataset LINCS L1000 CMAP Signatures of Differentially Expressed Genes for Small Molecules
Set type: small molecule perturbation
Association: gene-small molecule associations by differential expression of gene following small molecule perturbation
Measurement: gene expression by L1000 assay

Increased expression (48):
CAPG, ABCF1, TNFSF10, GPR183, BASP1, HLA-E, MAOA, FABP4, TIPARP, PCSK1N, AQP3, TLK2, NEU1, INA, MLPH, PTGER4, CLEC2B, CXCL11, TUBB2A, TFAP2A, IFIT1, HLA-B, GRN, AMDHD2, LAMP3,
RPS4Y1, BMP4, FBLN1, ENO2, HLA-G, SNAP25, CHGB, TNFRSF21, CEACAM6, RND3, TMEM158, ISG15, BCAP31, DACH1, CD9, OLFM4, MMP7, 1060P11.3, CRELD2, SLC6A8, CRABP2, QPCT, HOXB2

Decreased expression (40):
- ACTA2 (actin alpha 2, smooth muscle)
- ADD3 (adducin 3)
- ADGRL2 (adhesion G protein-coupled receptor L2)
- BZW2 (basic leucine zipper and W2 domains 2)
- C7 (complement C7)
- CADM1 (cell adhesion molecule 1)
- COL15A1 (collagen type XV alpha 1 chain)
- CXCL12 (C-X-C motif chemokine ligand 12)
- EPCAM (epithelial cell adhesion molecule)
- EPHA3 (EPH receptor A3)
- FBXL12 (F-box and leucine rich repeat protein 12)
- GATM (glycine amidinotransferase)
- GPX3 (glutathione peroxidase 3)
- HOMER1 (homer scaffold protein 1)
- HOXC6 (homeobox C6)
- IGFBP5 (insulin like growth factor binding protein 5)
- ITM2A (integral membrane protein 2A)
- KIF18B (kinesin family member 18B)
- LAMC1 (laminin subunit gamma 1)
- MAGEA3 (MAGE family member A3)
- MAGEA6 (MAGE family member A6)
- MAPKAPK3 (MAPK activated protein kinase 3)
- MCAM (melanoma cell adhesion molecule)
- MYBL2 (MYB proto-oncogene like 2)
- NFIB (nuclear factor I B)
- PLK1 (polo like kinase 1)
- PLOD2 (procollagen-lysine,2-oxoglutarate 5-dioxygenase 2)
- PPIC (peptidylprolyl isomerase C)
- RPL27A (ribosomal protein L27a)
- RPL37A (ribosomal protein L37a)
- RPL38 (ribosomal protein L38)
- RPS11 (ribosomal protein S11)
- SDC2 (syndecan 2)
- SKP2 (S-phase kinase associated protein 2)
- SOBP (sine oculis binding protein homolog)
- TAGLN (transgelin)
- TMT1A (thiol methyltransferase 1A)
- TNC (tenascin C)
- TSPAN8 (tetraspanin 8)
- XIST (X inactive specific transcript)

Gene set: BRD-K08438429_NNC 26-9100_HCC515_24.0_h_10.0_um
